SA-1456227
Homo sapiens, Enrichr library LINCS L1000 Chem Pert Consensus Sigs

Set type: genes differentially expressed after treatment with a drug or compound
Resource: https://maayanlab.cloud/sigcom-lincs/#/Download

Up-regulated or higher (244):
ABCA8, ABCC3, ABLIM3, ACADVL, ADAMTS1, ADAMTS5, ADAT1, AHNAK, AIM2, ALOX15B, AMOTL2, ANGPTL2, APOD, APPL2, ARG2, ARHGAP29, ARNT2, ASS1, ATP1A1, ATP2B4, BEX3, BRD4, C1QA, CA12, CA2,
CAV1, CAV2, CCL4, CCL8, CCN1, CCN3, CD14, CD248, CD40, CDC25B, CDCA4, CDK5RAP3, CFI, CHST2, CLIP2, CLU, CNN3, COG2, COL6A1, CPB1, CPM, CRABP2, CST5, CTSA, CTSC,
CTSH, CX3CR1, CXCL14, CXCL9, CYBB, DCLK1, DEFB1, DKK1, DLD, DLG5, DLX5, DNAJA3, DPYD, DST, DUSP5, DYNC1H1, EBI3, EDNRB, EFS, EGR3, ENO2, ERBB3, ESR1, EXT1, F13A1,
FAM110B, FCGBP, FGFR2, FKBP4, FLRT3, FOSL2, FOXO1, FSCN1, GAA, GANAB, GATA3, GBP2, GIMAP4, GJA1, GNLY, GOLGA8A, GOLM1, GPM6B, GPNMB, GRB7, GULP1, HBP1, HEY1, HEY2, HLA-DMB,
HLA-DRB1, HLTF, HOXB7, HOXC6, HUWE1, ID1, ID3, IGFBP5, IL13RA2, IL2RB, INHBB, IRS1, ITGA3, ITIH5, KLK1, KRT14, KRT17, KRT2, LAMA4, LAMB1, LAPTM4B, LAPTM5, LCP1, LTB, LUM,
LY6E, LYVE1, MAFB, MAGEA3, MAGI2, MAN2B1, MAOB, MARCKS, MAVS, MCCC1, MCL1, MDK, METTL17, MGP, MICALL1, MMD, MMP7, MSX1, MT1X, MTUS1, MXRA5, MYH10, NAV2, NBEA, NBPF10,
NCAM1, NCKAP1L, NFIC, NID1, NKG7, NOTCH3, NOVA1, NPIPA1, NPY1R, NRIP1, NTRK2, NUMA1, NVL, P4HTM, PAPSS2, PARP2, PCGF2, PDCD4, PDGFRA, PFKFB3, PGGHG, PIP, PLA2G4A, PLEKHM1, PLIN2,
PLP1, PLS3, PLTP, PLXDC1, PPL, PPP1R13B, PRRX1, PSMD2, PTCH1, PTPRZ1, RAB13, RAB38, RAD23B, RASGRP1, RCN1, REEP1, RIN2, RND3, RNF144A, RNF167, RNF187, SCYL3, SDC3, SEMA3C, SEMA5A,
SFRP1, SFTPB, SHC1, SLC26A2, SLC39A6, SLC6A14, SLC7A1, SLC7A7, SLCO2B1, SMARCA4, SNAI2, SOCS2, SOX4, SPATA20, SRRM2, STAB1, SYBU, TACSTD2, TARP, TBC1D9, TCIM, TENT4A, TFAP2C, TFPI2, THBD,
TLN1, TMEM164, TMEM45A, TNFRSF21, TP53, TP63, TPBG, TPP1, TRIM2, TSKU, TSPAN6, TTLL12, TWIST1, UBA1, VPS37B, VSIG4, WSB1, ZFP36L1, ZNF395

Down-regulated or lower (243):
TUBB2A, PAH, FXYD1, DES, KLK11, CALCA, PHACTR2, PTP4A2, SERPINC1, STX7, MSLN, MSMB, ABCC4, FST, VIL1, TNFAIP6, SLC44A4, GRSF1, CDH2, PDLIM3, SOX11, TNFAIP8, PITX1, TMEM41B, TSPAN8,
TSPAN1, MAST4, TBC1D31, HACD1, MANF, PSMD10, GPC3, CTSZ, TGM2, NRIP3, LDB3, AGR2, AHSG, SELENOW, TANK, AGTPBP1, PADI4, CXCL8, CPA3, DHRS2, LCN2, HSD17B6, SACM1L, COL10A1, CCL20,
ISG20, TPSAB1, KLK10, CEACAM6, TOX3, S100P, KIT, KANK1, AGT, TCF21, TEX10, DAPK1, HP, ASGR1, HSPA14, IL1RN, ENPP1, APOM, APOA1, GFOD1, CYP2J2, COBL, FGFR3, MYL2, OPTN,
MTERF3, PTPRD, SERPINE2, CPPED1, SERPIND1, MYH11, CYBA, CRIP1, TM4SF1, MEIS1, ZSCAN18, COMP, NUP93, PHLDA2, DPYSL2, TBC1D1, APOA2, SLC2A3, GALNT12, LGR5, INHBA, FAIM, ZNF586, APOB, NUDT3,
CGA, AK1, ST18, RBM38, DUSP6, QPCT, PDSS1, ST14, GAS6, FAM107A, CAPG, RBP4, CRISP3, GAL, CES1, RPS6KA3, FERMT2, ALB, PHYH, SPINK1, CNN1, FGGY, ELN, DDX3Y, GINS2,
MAP7, KRT19, TPSB2, EPHA3, SERPINF1, ADD3, DLK1, ADM, DCK, GPX2, FN1, KRT20, WIF1, KIF5B, RPS4Y1, GMPR, RRAD, TMEM38B, EPHB2, SLC4A4, DKK2, CDC20, CXCL3, GLIPR1, CEACAM5,
AFP, MGAM, IFIT1, USP9Y, TTR, TF, SLC27A2, G3BP2, ALDH1A1, PROM1, ALDH3A1, SRC, TIMP3, SLC15A2, VPREB1, MYB, CDC37L1, FZD5, NINJ2, SLC35D1, CALML4, AMBP, EPHA2, PDZK1, ATP6V1G1,
SERPINB1, GREM1, COL4A6, RAMP1, SLC17A3, GALNT3, LTF, CHN2, MSRB2, TNIP1, PRKD3, TMEM47, KCNE4, HMGCS2, MMP12, C5, FBXO11, TNNC1, FABP5, CLIC3, COTL1, DPEP1, RPIA, PLN, LYZ,
SIPA1L1, ACTA1, GATA6, RAC2, CD48, ITM2A, DOK5, TLK2, MBP, ACTC1, TGFBI, CRLF1, RHOBTB3, RSAD2, STK26, JMJD6, PPP1R3C, TPPP3, UGT2A3, COX7A1, CD52, NFE2, YPEL5, TFF3, GMDS,
FRZB, KCNJ15, KDM5D, PIPOX, CCNG1, SPRY2, SH3BGRL, SLC16A6, CPB2, PFKP, TAGLN, SLC14A1, CCDC81, NPR3, EIF1AY, ICAM1, AOC1, CREM
